Set: BRD-A24429032_HEAT hydrochloride_VCAP_6.0_h_10.0_um
Species: Homo sapiens
Database: Harmonizome dataset LINCS L1000 CMAP Signatures of Differentially Expressed Genes for Small Molecules
Set type: small molecule perturbation
Association: gene-small molecule associations by differential expression of gene following small molecule perturbation
Measurement: gene expression by L1000 assay

Increased expression (4):
CYP1B1, HMOX1, S100A9, SLC3A1

Decreased expression (5):
- 1060P11.3
- EIF1AY (eukaryotic translation initiation factor 1A Y-linked)
- FABP7 (fatty acid binding protein 7)
- KIF20A (kinesin family member 20A)
- UGT2B28 (UDP glucuronosyltransferase family 2 member B28)
